Perturbed factor: ARID1A (DataSet_01_114)
Species: Homo sapiens
Database: KnockTF
Method: differential expression after knockdown or knockout of a transcription factor or cofactor; direction is not given

Most changed genes, in the source's order (500):
HPGD RAB38 FGFBP1 SDHD HOPX ARHGDIA GBP2 DDIT4 RHOU GFOD1 CLIC3 ARID1A S100A4 TOMM6 TMEM158 ISG20L2 ACSM3 SERPINA3 C18orf32 MT2A LHFPL6 PRR15L ITGB2 PHGDH ELF5
BIRC3 STRAP PCNX3 AXL GPX2 GSPT1 DSC2 EIF2S2 MPV17 ZBED10P BEAN1 B4GALT4 LIPH ASAH1 RAB27B SPRYD4 PIM1 PLEC GEM ARID5B TMEM40 CXCL6 CYP3A5 EMC8 GCHFR
CHUK SUSD3 SLC2A4RG ERP27 PLAAT4 WEE1 GNPNAT1 WIPI1 NEURL1B CEACAM5 ATG5 COL17A1 BNIP3L QPRT SYTL2 SPRR3 GRHL3 WDR35 S100P TMEM245 OPN3 AADAC FABP6 PHLDB2 SFT2D1
RTP4 GSN IGFBP1 ANXA10 TNFRSF19 DDAH2 ODC1 GCNT3 N4BP2L1 CFL2 ZNF750 PAM16 CCL28 GPRC5C DSTNP2 FST SNORA12 GALNT4 CTH ADRB2 ZBED3 MAPKAPK3 CXCL8 ARID3A IFT46
ZHX1 RNF220 TAGLN3 C2CD4A FBXW11 CEBPD TSPAN1 KRT15 CHST12 YPEL5 SGK2 ACSF2 TCF19 E2F4 SULT2B1 HYCC2 ARG2 BPHL SAT1 CYP1B1 CXCL1 MTMR11 KCNMB4 MAP3K8 PITPNC1
KRCC1 GBP3 CITED4 PDIK1L TMEM214 OAS1 TPX2 CLDN1 SEMA3C LYPD4 FBXL20 KLF4 MICALL1 BABAM2 NFATC3 PXYLP1 CIRSR POM121 RAB31 SLC35A4 IFNGR1 TFPI SGPP1 FXR2 NECTIN4
CDKN1C TMEM17 PCDH7 OXR1 KAT6A LOC643008 IL20RA SLC25A39 ACOT13 TUBE1 CYP4F3 ISG20 UGT2B7 PCYOX1L ANGPTL4 TMEM216 MLLT3 CA13 IFIT2 IDH1 TNNC1 AMN1 TNFSF10 LARGE2 IRF2BPL
IFIH1 GNGT1 KLHDC7A NCOA3 NEBL SCP2D1 LAMB2 SH3BGR COX6A1 BAMBI SCD TFDP2 PNPLA8 CARS1 ZNF124 THBD ANKRD22 OAT UBE2L6 ACP3 STK17A PCOLCE2 ALG9 TDRKH SERTAD4
PANK1 PERP SMIM14 LAMC2 TCIM TMEM144 IFIT1 PINK1 PJA2 TMEM120A MAP3K5 FHDC1 GPT2 CAVIN1 ADORA2B RCAN3 KCNN4 ATP6V0C B4GALT3 IFIT3 STN1 RGS16 AGFG1 NTN4 LACTB
SEC22B ACSS2 DNASE2 ST6GALNAC2 HBE1 SLK INSIG1 SOX21 BASP1-AS1 AADAT REPS2 SIPA1L2 NMRK1 NT5C LBH TM4SF1 PPM1H ZBED2 ERRFI1 SLC25A40 BKGD USP6NL DUSP16 PSTPIP2 IER5L
SMARCA1 UGCG LYPLA1 SFXN2 GRAMD2B CHORDC1 SPEN USP45 EPS8L1 ACOX3 CRIP1 LHFPL2 PLCG2 SNAI2 YPEL3 SAMD13 SPAG4 IREB2 WWTR1 TMEM222 ETNK1 IL18 STEAP2 NRIP1 LMO7
FOXN3 RAD51AP1 FOSL1 FTSJ3 VMP1 RTTN MINDY2 C11orf52 RSPH3 SOCS2 CRABP2 ZNF598 MYO1D IL1RAPL2 UBALD2 SAMD9 PDK4 SLC35D2 NSUN7 TMEM187 RALGDS TMEM121B ADGRG7 GLRX AFG1L
PIGW NT5DC2 ANXA7 EDN1 SOCS7 ZMYND8 CREBRF HECA ACAA2 FBXO32 CIMIP2B LRP11 BDH1 BMP2 MYBL2 KAT6B DCAF16 ALDOC AKR1B10 COL18A1 DCAF6 APOL6 IMPA2 GPAM EML1
LOC100129716 TMEM68 PECR HOXC6 IL1R1 LNX1 PMM1 RBM22 LOC100130933 DDB2 DRD1 HAGH ANKRA2 CALCOCO2 IRX1 MMP1 FYN PNPO PEX13 MYEOV DRAM1 COMMD3 TGIF1 GCC2 TIMP2
MUC4 FNIP2 TBCE HBEGF CYBRD1 HPS3 PYGL KLHL24 LGALS3 IGLL3P ITGB6 RAB11FIP1 LGALS1 CCL7 APOL1 PHPT1 VPS26C PBX1 IRS2 DHRS13 ADRA2A ARHGEF3 MALSU1 TRAF7 LAD1
AKR1B1 NUDT8 CASKIN1 SOCS6 AGTPBP1 WLS SFTA2 AHNAK2 SFR1 RPRD1A SERPINB1 BCAS1 ZFP36L2 ASTN2 VEGFC KLK6 MREG ERAL1 JAGN1 MCRS1 PLA2G10 GID4 ARHGEF38 NECTIN3 TSPAN8
MYBL1 TSEN2 MAP3K2 CBLC SLC38A2 PCK2 PRKCH SLC10A1 DUSP5 SELENOW FAM114A1 TBC1D2 ZNF341 OPTN UBA2 SAMTOR RHBDL2 UTRN CDC42EP5 R3HCC1 HBP1 LPAR6 KLF16 HRCT1 KLHL28
TANK LURAP1L TANC1 C11orf71 ASCL2 CD163L1 LAMTOR1 MLF2 TTLL4 ELOF1 RAB4B ODZ3 ZHX2 STARD4 MAP2K3 POGLUT1 NRGN BBS2 EHHADH ZNF488 OTUD1 TAF15 TFB2M CHAC2 ARRDC1-AS1
PLAAT2 BPIFA3 NFIL3 SYCP2 TAOK3 ADAM10 GABRP GDF10 NDFIP2 ANKRD7 CALHM1 IRF2 RNF38 H2BC4 TPM1 GINM1 CHST14 LRP8 RAB15 DHX32 KRT20 ZNF670 MPHOSPH9 GTF2A2 GDPD3
JDP2 KLHL35 POLR1G H1-2 USP30 PI4K2B MAN2B1 CLIC4 SNORC EFNA4 FEM1B SMYD5 CAPN1 MRPS17 PBX3 PHACTR3 DEFA4 SMARCA2 AKAP5 TUBB3 ATP9A ACAT2 PROS1 GNG12 KCTD1
